Set: Synergy Mining Syngenet Genotype-Specific GSE109731 2
Species: Homo sapiens
Database: Enrichr library RNAseq Automatic GEO Signatures Human
Study: GSE109731
Set type: genes differentially expressed between conditions of a GEO RNA-seq study

Up-regulated or higher (250):
SNN, TMEM9, FBN1, SREBF1, NFATC4, EVI5L, PJA2, TMT1A, SLC35E2B, GASK1B, ANKRD30BL, LRSAM1, SORBS1, TP53INP2, HBP1, PLPP3, COL5A2, ALDH3B1, ZMYM3, MT-CO1, SPSB2, MGP, PRR16, FOXD3, DDR1,
SATB1, TMEM129, SAMD11, ZNF827, RETSAT, NOTCH1, PCDH1, PHLDB1, MAP1B, TRIM16L, PCDHB5, TRAK1, ELF1, AHNAK2, CD24, RTKN, PINK1, ZKSCAN1, ZNF219, SERPINF1, RASL12, CDKN1C, MYLK, PDE5A, ID3,
KRT14, SEMA3D, TANC2, CD99L2, INHBE, MT-CO3, H6PD, LYPD1, SESN3, IL17RC, BGN, DNAJB2, NRSN2, RARG, LGR4, THBS3, AP000769.1, RORB, ISYNA1, CYB5D2, PTPRH, PBX1, SNX21, PNRC1, SV2A,
RALGPS2, SNAI2, ULK1, AARS1, SORT1, PCDH18, VAV3, DNASE2, PHF21A, LZTS2, STAT2, ANK3, CLIP4, YPEL2, SLC24A1, TXNIP, MAGED2, PLPP1, HMGCL, PIK3C2B, SIDT2, TENM3, BMF, CNP, ABCB9,
APBB2, SLC6A9, ZBTB7B, FAM114A1, CHRM1, CNOT12, BCL9, FHDC1, SLFN5, CIRBP, ARRDC3, GPNMB, SOX2, KAZALD1, ZNF503, NUMBL, MIEF2, CSRP2, CERS4, ST8SIA4, ARID5B, PRELP, TRIM2, DKK3, SOX4,
FBXO2, TUBB2B, SIPA1L2, RHOBTB3, NLRX1, ERBB3, MARCKS, DAG1, FAXDC2, COQ8B, COL11A2, MXD4, PLP1, PDK2, LIMK2, MT-ND4, ARHGEF6, TRPS1, SLC25A42, ING4, ZNF629, KLF13, TNS3, WNT6, DPYSL3,
MEF2C, CXXC5, RAB11FIP4, NIBAN1, GPX8, WBP1L, CAMKK1, AC104057.1, ZSCAN31, SMIM14, YPEL5, NCOA2, ORAI3, ALCAM, ABHD8, ZNF608, RP11-667F9.1, ERBB2, ADAMTS15, RNF150, VPS39, SLAIN1, MT-CO2, VLDLR, LETMD1,
NDRG2, LIMCH1, PCK2, SYT11, CTSV, TNFRSF19, DDR2, ADD3, ASS1, NEFL, NEK1, DYRK1B, ADM2, MAP1A, SOX12, ALPK1, ATP2B4, PBXIP1, NR2F1, ZEB2, SETBP1, NLGN2, PLXNB3, PRKD1, SUOX,
WBP1, HDAC5, MT-ND4L, NAGLU, PCDH10, LCTL, GRAMD2B, TCF4, TCAF1, DBP, TULP3, C1orf198, TUBA1A, AC240274.1, LPIN1, PNMA1, CCNG2, CIC, SLC44A2, SEMA3A, AMOT, GCNT1, STON1, ATP1B1, ALDH1L2,
TP53I3, CDKN2C, MAP1LC3C, DHRS3, MVP, OLFML2A, ARL6IP5, CCNG1, MCC, PDGFRB, MYRF, SYNPO, SEMA3C, TSC22D1, NINL, HOXB13, SLC25A29, TMEM47, ACAN, ALPP, ABHD4, MTHFR, HCFC1R1, MAGED1, SYNC

Down-regulated or lower (250):
KCNN4 MYC DUSP7 ABHD17C NANOS1 ANKRD1 SLC43A3 CEMIP2 MCM10 PDE9A RASSF8 SH2B3 CTPS1 SFRP1 IER2 TIMP3 NIBAN2 RUNX3 TFDP1 PHLDA1 ITPRIP SRSF7 DCBLD2 TOMM40 UHRF1
MAK16 GPR153 ITGB3 UBASH3B DNAJC2 CD276 MAFF PTPN12 ETV4 SLC20A1 AMOTL1 SLCO4A1 BIN3 CDC6 FST BRIX1 SLC17A9 NEDD4L AEN SLC35G2 CDK2 E2F1 GNG12 WDR43 DKC1
RRS1 SNRPB2 KIFC3 TNFRSF12A ITGA3 FZD8 YRDC MYL12A DKK1 CCDC86 LOXL3 DUSP4 PHLDA2 COTL1 HK2 PPIF S100A2 HIVEP3 TNFRSF1B FGFRL1 PDP1 MRTO4 ERRFI1 SYNJ2 HPCAL1
MCMBP PMAIP1 SNAPC1 IFRD2 FOXC2 AMIGO2 FOSL1 ZFP36L2 ACOT7 INPP5F TLR4 TFPI2 CCND1 SPRED1 POP7 SINHCAF TNFRSF21 SLC4A7 ATAD3B CDC42EP2 S100A16 HR CIITA MSX1 TOP1
FRMD8 FRMD4A SEMA7A IGFBP4 IER3 ZCCHC24 LDLR CHST2 EBNA1BP2 PLAT TRIB2 MOSMO IL1RAP CHAF1A GOLGA7B CEMIP KRT18 HHEX CTDSPL AJAP1 STAMBPL1 RRM2 FSCN1 RPP25 NPAS2
CHSY1 POLR3K BAIAP2L2 MCL1 EFHD2 GNE CMTM7 MAP2K3 ALDH1A3 RCAN1 IGFBP3 STK32B HES1 SH3TC2 PLAUR NET1 ETV5 RRP15 TTLL12 CXCL8 PVR ITGA6 FHOD1 TBC1D4 PFDN2
PXN FHL2 TGFA PTX3 TINAGL1 LRATD2 GRPEL1 DSCC1 PRPS2 HMGA2 NT5E WNK4 IL11 LEPROT DCTPP1 DTL SLC25A32 MYO1E SPRY4 UNG PUM3 AMD1 MOK DUSP6 TFAP2C
SLC26A2 SSH1 MTAP CDC25A SHROOM2 TGM2 ST3GAL4 PNP MALT1 TMEM201 BCAR3 MICAL3 TNFRSF10A DNAJA1 ELK3 HSPA8 SLBP ZMYND19 SPRED2 KLF9 POU3F2 POLR1G HOXB2 SERPINE2 MGLL
NSUN2 CHORDC1 EPHA2 CDCA4 GPRC5A PNN NOP16 ADM AFAP1 PITPNC1 PYGB SHB MAT2A DUSP5 NR4A1 PNO1 PDP2 CITED4 RRP9 TM4SF1 PHC2 CALB2 MSH6 RNF145 SHISA2
LYAR FURIN ISG20L2 TMEM158 S100A3 PRMT2IP CXCL1 BRI3BP EMP1 SLC19A1 UAP1 DDX21 LIF HNRNPAB FJX1 HSPA1B FKBP4 SVIL RIPK4 RPIA BYSL SAV1 SPRY2 UCK2 ACTN1
